Set: Pattern Mts Knocking Tead4 GSE86809 1
Species: Mus musculus
Database: Enrichr library RNAseq Automatic GEO Signatures Mouse
Study: GSE86809
Set type: genes differentially expressed between conditions of a GEO RNA-seq study

Up-regulated or higher (250):
Ackr3 Acsl4 Acta2 Actg2 Adamts5 Adgra2 Agt Ahr AI607873 Akr1c18 Alcam Aldh3a1 Angpt2 Angptl2 Ank Antxr1 Anxa1 Apbb1ip Armcx1 Armcx2 Armcx4 Bdnf Bgn Ca13 Cacna2d1
Calcrl Cavin2 Ccl2 Ccl7 Ccnd1 Cd109 Cd248 Cd44 Cdh11 Cdh13 Cebpd Cfh Chd9 Col12a1 Col15a1 Col1a1 Col3a1 Col4a5 Col5a1 Col6a1 Col6a2 Col8a1 Colec12 Cp Cpe
Cspg4 Ctsa Ctsh Ctxnd1 Cxcl1 Cyp1b1 Cyp2j6 Dab2 Dcbld2 Dclk1 Ddr2 Ddx3y Dio2 Dnajb4 Dpysl3 Dusp4 Efemp1 Efemp2 Egr3 Ehd2 Emilin2 Enpp1 Epdr1 Ereg Esm1
Evc2 Fam110c Fbn1 Fgf10 Fgf2 Fgf7 Fhl1 Fkbp10 Flrt3 Fmnl2 Foxs1 Fst Fstl1 Galnt13 Gap43 Gask1b Gdnf Ghr Gls Gm15280 Gm16867 Gpr176 Gpr39 Gpx8 Grem1
Gria3 Gvin2 Has1 Has2 Hbegf Hexa Hmga1b Hmga2 Hoxc8 Hsd17b11 Hspa1a Hspa1b Ifi202b Ifi203 Ifi204 Ifi44 Igfbp6 Igfbp7 Il11 Il1rl1 Il4ra Inhba Inmt Insig1 Islr
Itga11 Itga5 Itgbl1 Kctd11 Kitl Klf4 Lbh Lcn2 Lgals3bp LHFP Lix1l Lox Loxl1 Loxl2 Loxl3 Lrrk2 Ltbp1 Ltbp2 Masp1 Mbnl1 Mcpt8 Medag Mef2a Mfap5 Mgp
Mmp19 Mmp2 Mpdz Naalad2 Nab2 Nipal1 Nqo1 Nr4a1 Nr4a2 Nr4a3 Nrg1 Nrn1 Nrp1 Osr1 P3h3 Pamr1 Pcdh18 Pcdh19 Pcdh7 Pcdh9 Pcolce Pde1a Pde4b Pdgfrb Pi15
Pla2g4a Plac8 Plagl1 Plau Pls3 Postn Pkd2 Prl2c2 Prl2c3 Prrx1 Ptgs1 Ptgs2 Ptx3 Rai14 Rbms3 Rcn3 Rgs2 Rhoj Ripk2 Rnase4 Rnf217 Rpsa-ps10 Rspo2 S100a4 S100a6
Saa3 Sdc2 Selenop Selp Sema3a Sema3c Serpina3n Serpinf1 Sfrp4 Sgk1 Spp1 Sh3bgrl Sh3kbp1 Gda Slc41a2 Slit2 Slitrk6 Steap2 Sulf1 Tagln Tgfbi Thbs1 Thbs2 Thsd7a Timp1
Timp2 Timp3 Tiparp Tlr4 Tm4sf1 Tmem176a Tmem176b Tmem45a Tnc Tnfaip6 Tnfrsf11b Trim16 Ugdh Ugt1a7c Vasn Vcam1 Vcan Vim Vopp1 Wls Wnt5a Zeb1 Zeb2 Zfp260 Zfpm2

Down-regulated or lower (250):
Gata3, Xlr5a, Map3k9, Ccnjl, Gulo, Cgn, Samhd1, Tulp1, Slc38a4, Prom2, Kif26a, Als2cl, Srcin1, Sh2d3c, Prss50, Dscaml1, Lpcat1, Stard10, Plch2, Pnma8b, Mgme1, Fgfr4, Extl1, Bmp7, Gmip,
Prc1, Ldlrap1, Nccrp1, Slc26a10, Abcc10, Fbp2, Sema6b, Ppfibp2, Slc22a17, Mcm8, Atp2c2, Cbx2, Des, Celsr1, Septin4, Sema4d, Pltp, Naa11, Slc39a4, Xlr3a, Ripk4, Aldh3b2, Fut2b, Tmem132c, Large2,
Jag2, Cd300a, Lpcat4, Hdac6, Sall4, Krt5, Sh3tc1, Stac2, Npr1, Mcam, Trim27, L1td1, Scml2, Hmcn2, Mov10l1, Pramel1, Fpgs, Pced1b, Inpp5d, Hes7, Tnk1, Kntc1, Esrp2, Proser2, Dnai1,
Vill, Madd, Acap1, Vwa5b2, Scarf1, Atad5, Arhgap8, Hcn2, Ckb, Slc22a7, Pelo, Rbm47, Rab11fip4, Mycbpap, Crispld2, Sfi1, Gm15085, Gm21854, Mogat2, Tex2, Mgat5b, Ott, Cdc25a, Map3k4, Knstrn,
Itga3, Padi3, Rogdi, Rab20, Sema4g, Dlx3, Lama5, Pygl, Tdrp, Snx10, Tmem40, GM15662, Rtn4ip1, Il17re, Ogdhl, Mall, Abcc8, Zfp217, Laptm5, Rhbdf2, Gpr20, Arap3, 8030474K03Rik, Fmnl1, Haus5,
Cpm, Dna2, Scly, Iqgap3, Mpzl2, Zmynd8, Msh2, Baiap3, Fanci, Odf2, Rad51c, Sh3glb2, Cit, Cln6, Rec8, Gramd4, AU022751, Mdc1, Ephb3, Wscd2, Ablim1, Dnmt3l, Hpcal4, Wdr76, Cdc25b,
Cotl1, Entpd3, Tert, Zwilch, Top2a, Lrrn1, Myh14, Gramd2a, Bin2, Vdr, Prss42, Mapt, 9430015G10Rik, Mat1a, Esrp1, Mybl2, Wipf3, Mfsd12, Racgap1, Ccnf, Casp7, Mmp15, Cbfa2t3, Parp2, Tmem94,
Bcam, Matn1, Ddx4, Frmpd1, Rad50, Ltk, Tcf7, Tdrd5, Cep95, Prodh, Fancd2, Zmiz2, Slc37a1, Fignl2, Rgl3, Phactr1, Acsf2, Golm1, Cntd1, Aasdh, Tuba3b, Srbd1, Megf6, Ckmt1, Kng2,
Klhl42, Prr23a1, BC052040, Susd4, Fam89a, Dlgap5, Esx1, Klk7, 1700012B07Rik, Capn15, Cdc50b, Hsdl1, Coro2a, Arhgef16, Tmprss2, Trip13, Neurl1b, Rasgrp4, Krt79, Hyal1, Irf1, Sec14l2, Gpr4, Cyfip2, Pla2g4f,
Got1l1, AU018091, Ckap2l, Pik3c2b, Itgb4, Tmc8, Sult4a1, Nelfcd, Acvrl1, Cd37, Aldh5a1, CAAA01093181.2, Nectin2, Ppp2r2c, Zfp39, Slc12a7, Zbtb32, Cilp2, Trim71, Zfp346, Srr, Prkcz, Bmf, A530016L24Rik, Ush1c
